# CPC006 HA1E 24H-ct-200783-10.0

Organism: Homo sapiens
Source: Enrichr library LINCS L1000 Chem Pert
Set type: genes differentially expressed after treatment with a drug or compound
Resource: https://clue.io/

Up-regulated or higher (243):
NRIP3, SYNRG, HSPG2, NR3C1, LAMA1, LAP3, KAZALD1, ANO1, CLEC16A, PAGR1, TBC1D1, CYP2C18, PVR, NPTX1, BIRC5, CYP46A1, ABCA1, OXSR1, ZNF821, SLC19A4P, TBC1D9, TAF1A, ITCH, PTK2B, PKLR,
BMAL1, EN1, TGFBR1, ATN1, RBM8A, CEP104, RPAIN, EED, IFT81, NPHS2, DTNA, UBTD1, IL16, GTF2E2, HINT1, UBE2C, CA6, ODR4, IRS4, CXCL2, KIF18B, AP2S1, HDAC6, CALM3, KLHL26,
ESR1, EPHX2, CCKBR, WFDC8, CD163, NCR3, KLF3-AS1, CPNE6, ATP5F1D, PHGDH, HAVCR1, ZNF365, HUS1, UBQLN2, KPNB1, ZNF516, HIGD1B, TAF4, HNF4G, INVS, TADA3, ATP5MJ, CCL25, RNF167, NPHS1,
AMPH, PTGES, DIPK1A, MAPRE3, TMEM97, KDM4A, AURKA, RAD50, NRXN3, PMEPA1, RFPL2, APOO, LSM14A, CPOX, ITPR2, HUNK, PRNP, CD93, ITGA2B, LAMB1, CDC42, FN1, ZNF83, ARHGAP33, ITPR3,
AKR7A2, FNBP1, SOS2, ZSCAN32, EDEM3, ZNF586, TFPI, SPIDR, HSPH1, CACNA1I, ZNF407, PIH1D1, REEP5, EGFR, JAK3, TGM1, MRPL24, SIGLEC8, P4HA2, SLC29A1, CDC45, ADCYAP1, AURKB, PSG3, ITM2B,
DPM2, PRPF18, PRCP, ANO2, PBX1, NRIP2, TAPBPL, YES1, AP1S1, MAB21L1, KRT5, KLK3, DSN1, BRD3OS, CCNA2, CCND2, ALDH3A1, CNTNAP2, DAP, SNTB2, MARS1, APMAP, DDX31, PTMA, DICER1,
DENND5B, NBR1, CYP2B7P, HSP90B1, ABCA2, PPP3CA, EI24, MACF1, LIMCH1, MARCKS, KCNA5, ITPK1, WASHC3, CD44, CACNA1B, ENDOU, NREP, DYNC1LI2, IGHM, PTPRJ, CALD1, ABCA3, LYST, EHD2, PLPBP,
NPAS1, CLN5, IL12A, APOE, ADAMTS7, AHCYL2, NR0B2, APEH, MLNR, DCSTAMP, TLL2, RNF34, CAPG, SUMO2, LRTM1, CA4, NR2E3, MEIS3P1, TG, MDN1, LILRB3, NPTN, MT1G, SFI1, FOSL2,
REG1CP, PATJ, TJAP1, MELK, UBAP2L, PTPRF, PRAMEF11, ENTREP3, C11orf71, TCP10L3, CMAS, HLA-DRA, MTMR4, LILRA2, HERC6, NR4A2, NPRL3, SPICE1, TCP11L1, IL17RC, IPO7, BSPRY, GPATCH8, FOXC2, MAP2K2,
AK2, CASP1, HOXB8, CFH, CCDC59, MTOR, MTMR7, IPO13, CMC2, BCL7C, BARX1, AKAP8L, GLYR1, LAMP2, ZNF33B, DTNB, ARHGAP35, IDS

Down-regulated or lower (211):
ADAM20, SCAND1, CACNB1, BID, NUP133, DST, ADSL, AKAP1, SATB1, BTF3, CSNK2A1, CARTPT, YBX3, C9, GRB10, CD40, GNL3L, FASTKD2, WIPI1, GPATCH8, BTN2A1, GAB2, ABCA12, PRKACA, BLNK,
DOK4, POP4, DLK2, HOXC5, KIT, CLXN, SKP1, GET1, CSPG4, CCL5, ETNK1, AREG, CALM1, TP53BP1, DOK2, HIPK3, GNAI3, IHH, FAM163A, EMCN, RPS6KA1, CALHM2, DHX29, ST3GAL5, ST6GALNAC2,
MPC1, ITGAE, CLEC4M, ADCY3, CYTL1, ILRUN, API5, ASS1, CD7, FXR1, GUK1, CEP135, LYRM1, CCNI, FOXJ1, C2, APBA3, BLOC1S1, EYA2, DCAF7, FBXW4P1, CHD7, SCARB1, APIP, BCAT1,
SLC75A1, ADRB2, FLT1, ABCF2, CLTB, C6, FBXO11, NFIL3, FKBP1A, DCK, GOLPH3, BUB1, ADCY2, CALM3, RAB27A, ARID5B, ARHGAP11A, KDSR, CNTNAP1, GALR3, PUM2, ARTN, FEV, PSME1, DDR1,
KIFBP, SOCS2, GADD45B, FN1, GALNT1, HNRNPL, AP3D1, TXNL4B, HESX1, COL4A3, GNG11, DCAF6, STK10, JADE2, EHMT1, CLEC5A, FERMT2, ELF4, ATP6V0A2, PLA2G15, CD52, EGOT, CARD10, ATP6V1D, ACTB,
RBM12B, FAM120A, APC2, BBIP1, DICER1, CLDN18, ELOC, DDX43, SLC25A5, CHKA, C10orf95, ATP7A, CEBPD, BABAM2, CAPRIN2, COASY, EVX1, CPSF1, CMAHP, DNAH3, BMI1, ACAT2, DLGAP1, CD1E, MEF2C,
GNAT1, CTDSP1, CROCC, UFM1, GAS2L1, DNM2, GLCE, AKAP10, MUC1, FLAD1, EPRS1, COPB2, GABPB1-IT1, HAPLN1, ANXA2P3, CLUL1, BNIP3L, CYP2A13, HSD17B12, ARNT2, LRRC41, ACACA, MIR9-1HG, CCDC92, CDK13,
ABHD5, CTDP1, ATP8A1, RPP38, ACTN4, AKT3, EMC9, ZMYM2, DYNC2LI1, CHRNA4, AFM, EIF3M, NIBAN1, ALMS1, CCL18, DAAM2, CEACAM5, CCR10, CALD1, ELK1, EVA1B, FTSJ1, DHRS7B, FGFR1, ARF1,
ABCE1, PTPN1, GH1, CD28, CD4, CES2, TMED10, PPP2R3C, BCLAF1, NFKB2, ATP6AP2
